# Lorazepam-2000 mg/kg in CMC-Rat-Liver-3d

Organism: Rattus norvegicus
Source: Enrichr library DrugMatrix
Set type: genes differentially expressed in rat or human cells and tissues after a compound
Resource: https://ntp.niehs.nih.gov/drugmatrix/

Up-regulated or higher (331):
Bpnt1, Eif2s1, Dlat, Atp5mc3, Hpn, Adora3, Washc3, Slc27a2, Apoa1, Tsku, Cd63, Sec11a, Uqcrh, Nr1h4, Ca5a, Ncln, Adi1, Cyp2c22, Pon1, Cdh1, Rpsa, Trappc13, Mag, P4hb, Abcb6,
Eef2, Ube2l6, Urah, Enpp3, Decr1, Cidea, Haao, Nme1, Adh1c, Rad23b, Akr1c14, RGD1564906, Hprt1, Ppa1, Cmc1, Sub1, Irf7, Slc3a2, Ctsd, Pdcd2, Acaa2, Txn1, Prelid1, Tfrc, Cyb5a,
Ndufa5, Acly, Apoa2, Grpel1, Tspan31, Kmo, Smim26, LOC679725, Cltc, Ola1, Clpx, Mtch2, Rnf5, Rpl6, Atp5f1d, Fh, Mrps12, Cfl1, Rab11a, Bkgd, Acox1, Serpina10, Hsd17b12, Slc40a1, Pnpt1,
Proc, Pef1, Chmp5, Psmb7, Mrpl17, Nqo1, Akr7a3, Acaa1b, Afg3l2, Ephx1, Pabir1, Slc25a10, Rnf181, Vdac3, Cisd1, Slc10a1, Pfdn1, Pgk1, Esd, Sod2, Galnt11, Nipsnap1, Mrps30, Gclm, Timm13,
Mif, Slc48a1, Foxa1, Psmc1, Tcp1, Smad5, Sec23b, Fabp2, Gsta2, Suclg1, Tbca, Gadd45a, Icam1, Ak2, Wdr18, Fads1, Dnajc15, Snx3, Atp5po, Psma1, Ebpl, Rex1bd, Acsl4, Chpt1, Sult1a1,
Ran, Anpep, Rps15, Slc6a13, Timm10, Eci3, Kdelr2, Tcea3, Apoo, Slc25a20, Krcc1, Gsr, Psme4, Mrps7, Gstt3, Hsbp1, Psmb2, Acsm2, Dusp7, Clu, Cebpa, Tmem97, Ugdh, C1qbp, Cox19,
Aldh3a2, Fn3k, Pdia4, Rbbp7, Pemt, Psmb3, Tmem134, Slc22a18, Aifm1, Coq3, Mbl1, Ppp4r3a, Tacr1, Vps29, Manf, Timm23, Cyp2c6, Osbpl9, Rps6, Oas1k, Lrpprc, Fam162a, Rps11, Ssr2, Lyplal1,
Slc25a3, Rps19, Cyb5b, LOC120102456, Cyp3a23-3a1, Comtd1, Tbce, G6pd, Prdx1, Nme2, Ndufb11, Chchd3, Gpx2, Hspe1, Creg1, Ddc, Psmc4, Pgcka1, Ephx2, Psma6, Sod1, Tmem205, Cops9, Akr1d1, Cyp3a18,
Hmgcr, Stradb, Cyp2f4, Ddx27, Sdhd, Aox1, Chordc1, Ndufb10, Ugp2, Mgmt, Mtx2, Irak1, Lactb2, Mdh2, Psma5, Rps10, Mrpl16, Hnrnpm, Pgrmc1, Cyp51, Atp5mc1, Akap4, Immt, Dhdds, Rps20,
Pfkfb1, Mfn2, Cmbl, Psmd2, Ppm1a, Aldh6a1, Pold4, As3mt, Abcc3, Pdia3, Prdx2, Btf3, Slc39a4, Atp5mf, Psmc2, Mrpl11, Usp14, Usp18, Rnf128, Hmga2, Uxt, Nudt7, LOC302085, Reep6, Ahcy,
Mgst1, Gstm1, Gsta3, Cd14, Alas1, Bcap31, Tmem14c, Ubl3, Tpsb2, Cbs, Plin3, Acsl3, Tsen34, Havcr1, Rbis, Spcs3, Ehhadh, Rpl39, Rpl10, G3bp2, Hmgcs1, Atp5pb, Gck, Nit1, Churc1, Abcc2,
Gabarap, Gc, Sumf2, Skic8, Wbp2, Snrnp25, Manba, Fmo5, Mcrip2, Atp5f1c, Ftcd, UGT1A6, Me1, Cavin3, Cpt2, Arhgap8, Hmgn3, Tmem126a, Rexo2, Rab5if, Lamtor2, Fkbp1a, Lsm5, Ubqln1, Pbld1,
Canx, Orm1, Vdac2, Ak3, Psma4, Fth1, Ethe1, Perp, Arf4, Zwint, Akr1a1, Pgam1, Psmd9, Psmb4, Prps1, Emc2, Nedd8, Pcbp1, Hmox1, Marchf6, CES5, Aadat, Glyatl2, Slc22a1, Mpst,
Hypk, Mrps5, Ivd, Mrps35, Mrps14

Down-regulated or lower (269):
Abca8a, Abcc6, Acad8, Acadl, Acadm, Acads, Acox2, Adhfe1, Adipor2, Agxt2, Aif1, Alas2, Alb, Anapc11, Ang, Apoa5, Apoc1, Apoe, Asgr1, Atf3, Atp5f1a, Avpr1a, Azgp1, Baat, Bach1,
Bckdhb, Bri3, Bsg, Btg2, C18h18orf32, C1qa, C1qb, C1qc, C1s, C3, C4bpa, C9, Ca3, Ccdc80, Ccl6, Cd302, Cd74, Cdo1, Cela1, Ces1c, Cfi, Cideb, Clec4f, Comt, Cp,
Cpb2, Cpq, Crot, Crym, Csad, Csrp1, Ctdsp1, Cth, Ctla2a, Ctss, Cxcl12, Cyp1a2, Cyp2a2, Cyp2c11, Cyp2e1, Cyp4f6, Cyp7a1, Dcxr, Depp1, Derl1, Dgat2, Dlc1, Dnase1l3, Dpys, Dusp3,
Eef1b2, Egfr, Ei24, Eif4g2, Enpp1, Etfb, F10, F5, Fabp1, Fabp7, Fahd2a, Fasn, Fbxo9, Fcgrt, Fcna, Fetub, Fgb, Fmo1, Furin, G0s2, G6pc1, Gamt, Gbe1, Gckr, Glod5,
Glul, Gnmt, Grn, Gusb, H1f0, Hadh, Hao2, Hp, Hsd17b10, Hsd17b6, HSD3B, Hspa8, Htra1, Ifngr1, Igfbp3, Inpp5d, Insig2, Isca2, Itih3, Itih4, Itm2c, Jtb, Khk, Pnp, Klkb1,
Kynu, Lamp2, Lcat, Ldha, Ldhal1, Lipc, Lman1, LOC100910973, LOC120101643, LOC685548, Lrp1, Lypla1, Lyve1, Macrod1, Macroh2a1, Map2k5, Mat1a, Mcee, Med11, Mgat4b, Mogs, Mpc1, Mrfap1, Msmo1, Msrb1,
Mtarc1, Mtarc2, Naxe, Nit2, Nlgn2, Nme3, Nop53, Notch2, Npc2, Nr0b2, Nrep, Nsdhl, Nt5e, Ntmt1, Nupr1, Oaf, Os9, Osgin1, Ostf1, Otc, Pacc1, Pah, Papss2, Pccb, Pck1,
Pecr, Pfdn5, Pgap6, Phlda3, Pigr, Pkdcc, Pklr, Plaat3, Plg, Plpp3, Pc, Popdc2, Ppdpf, Ppp1r3c, Prdx4, Prkd3, Prodh2, Prph, Pxmp2, Raly, Rarres2, Rb1, Rdh7, Reln, Retsat,
RGD1309362, RGD1561181, RGD1565157, Rnase4, Rnaset2, Rpl23, Rpl29, Rps17, Rps3a, RT1-Da, RT1-DMb, S100a9, Sar1b, Sdhb, Selenof, Selenop, Selenow, Sephs2, Serp1, Serpina11, Serpina3c, Serpina3m, Serpina3n, Serpind1, Serping1,
Skap2, Slc22a7, Slc25a25, Slc34a2, Slco2b1, Smim14, Smpd1, Snrnp27, Sparc, Spp2, Srd5a1, Srsf5, St3gal6, Stac3, Stard10, Stmn1, SULT1C1, Sult1e1, Sult2a1, Tagln2, Thrap3, Timm8a1, Tmbim6, Tmed7, Tmem150a,
Tmem176a, Tmem256, Tram1, Tsc22d1, Tst, Ttn, Txndc15, Tyrobp, Upb1, Use1, Uso1, Vkorc1, Vtn, Wbp1l, Wfdc2, Xpo7, Ybx1, Zfhx4, Zfp36l1
